Set: IFIH1
Species: Homo sapiens
Database: Harmonizome dataset LINCS L1000 CMAP CRISPR Knockout Consensus Signatures
Description: interferon induced with helicase C domain 1. DEAD box proteins, characterized by the conserved motif Asp-Glu-Ala-Asp (DEAD), are putative RNA helicases. They are implicated in a number of cellular processes involving alteration of RNA secondary structure such as translation initiation, nuclear and mitochondrial splicing, and ribosome and spliceosome assembly. Based on their distribution patterns, some members of this family are believed to be involved in embryogenesis, spermatogenesis, and cellular growth and division. This gene encodes a DEAD box protein that is upregulated in response to treatment with beta-interferon and a protein kinase C-activating compound, mezerein. Irreversible reprogramming of melanomas can be achieved by treatment with both these agents; treatment with either agent alone only achieves reversible differentiation. Genetic variation in this gene is associated with diabetes mellitus insulin-dependent type 19. [provided by RefSeq, Jul 2012] (NCBI Entrez Gene Database, 64135)
Link: https://ncbi.nlm.nih.gov/gene/64135
Set type: gene perturbation
Association: gene-gene associations by differential expression of gene A following perturbation of gene B
Measurement: gene expression by L1000 assay

Increased expression (248):
MAP7, RPS4Y1, EIF1AY, KDM5D, COL4A5, HERPUD1, LPCAT1, FIS1, MET, IFI27, MTCL1, SLC75A1, CXCL9, GUSBP3, CEMIP2, BASP1, HPGD, TGFBI, CD81, KRT18, COL4A6, SPRED2, DDX3Y, FASN, CXCL13,
LOXL1, FKBP11, RUNX3, NOTCH2NLA, TXLNA, CXCL14, TGM2, JCHAIN, TPSAB1, CST7, TSPAN4, GNA11, FBN2, MFAP2, TCTA, CHAC1, XCL1, MICAL1, LIMCH1, QPCT, HSPB8, FZD2, U2AF2, KANK2, DEGS1,
RNF19B, SERPING1, LAMA5, C1QA, GRIA2, ABCG1, AUTS2, SFTPC, AQP3, ABCC4, AGRN, PTP4A3, ADAT1, CHKB, SKIC2, SPATA20, SFTPA2, SFN, DKFZP586I1420, HOPX, LGR4, ENPP2, SFTPB, SPON2, SMAD7,
TBX3, MYO1D, SCGB1D2, SEPTIN10, TYMP, SELENOP, AMIGO2, TRIP6, TIMP3, KCNE4, SLC7A5, DMPK, PGGHG, NKG7, LY6E, MICAL3, DST, GZMA, GTF2H2B, GALNT7, AMACR, DUS1L, MBL2, SEL1L3, BCAT2,
CCL19, CD151, EEF1A2, SLCO4C1, YBX3, IFI6, EVA1B, COL4A2, C1QB, KRT7, C11orf24, CTSH, INPPL1, IRF7, SPG7, TRIO, ODC1, PLXND1, RABEP2, GALNT11, GPC4, PAEP, SOWAHC, CDC42BPB, ZDHHC11,
ISG15, SERPINI1, LAMB2, KLC1, CDC34, MTRR, TENT5A, PLAGL1, BHLHE40, AKT1, RBPMS, LPAR1, HMGB3, POLR2L, MYLIP, MITF, ABCC3, DUSP2, GGA1, PMP22, USP9Y, NVL, LDOC1, LGSN, TUFT1,
CCNL2, PLA1A, KBTBD11, SDC3, P4HTM, TNK2, MICALL1, CELSR1, CKAP4, CPB1, EXOC3, ARFGAP3, RBCK1, EPHB2, ZNF394, KCNS3, SLC6A8, CPM, FCER2, FSTL1, NUCB1, ADAMTS1, SFTPD, AKR1B1, SIK1,
NCOR2, TAX1BP3, UCKL1, G6PD, PLCB3, GSTT1, DNAJC12, KIF5B, GOLGA8H, ZBTB20, MAGED1, CHMP2A, TLK2, ABCA2, ID1, LGALS3BP, RGS1, NME3, DROSHA, ANKRD10, LGALS8, CXCL11, HMG20B, INPP5A, PLAAT3,
ADGRF5, NPIPB3, NOP53, AMDHD2, STXBP2, TBCD, CNPY3, TRAF5, ZNF146, SUV39H1, HMGCS1, RABAC1, CTSA, DVL1, ACACA, RAB38, MPRIP, CAPNS1, FAM193A, KCNN2, BIN1, RUBCN, LTBP2, TIMM13, PMF1,
OAS1, INTS1, SYNGR2, TLE2, PLEKHA5, JMJD1C, TOX3, ATP11B, CPA3, EEF2, RTN2, PXN, TTC17, SLC7A11, SMTN, PLEKHG3, QSOX1, ERBB2, CXCL10, ASNS, NFE2L1, ADO, PDLIM1

Decreased expression (250):
BMP4, S100A8, F3, MT1H, MAL, RARRES1, AK4, LCN2, MT1X, WDR7, S100A9, MT1HL1, PEG3, AKAP12, CYP1B1, PROM1, MT1G, XIC, SFRP1, RGS4, EIF5A, PLPBP, MT1F, CXCL8, SELL,
HS2ST1, ARID4A, F2RL1, MT1E, LXN, GABRP, CFI, ADH1B, MCTP1, IGFBP5, TEX10, PADI2, MT2A, EFEMP1, SERPINA3, CD200, TSPAN7, PITX3, KRT15, LTF, LGALS13, VTCN1, PKIA, ATP10B, SCN3A,
TMT1A, KLK10, CSGALNACT1, MUC5AC, S100A7, ADD3, PLK1, PDE4B, PALMD, PRKAR2B, TCN1, UGP2, DOK5, ANXA1, CRYAB, AZIN1, CARMIL1, LPAR6, RPRD1A, KRT23, C7, ERAP1, SGCE, GOLT1B, LCP1,
MAT2B, CHRDL1, EVI2A, PTGER2, BAALC, AOX1, ADM, CALB1, MGP, ASCL1, POLR2D, STEAP1, MT1M, IL1RN, G0S2, ZFPM2, NT5E, SMC1A, B4GALT6, ARHGEF6, CYRIA, HTRA1, TM4SF1, AKT3, SORBS1,
DPYD, CP, PAH, ERP44, MMP12, CLDN10, GAP43, CGRRF1, PLP1, CAST, ASH2L, CLDN8, CRABP2, TCEAL2, IDH2, MSH2, TIMM9, CRABP1, NCAM1, CMAHP, SERPINB9, THBS2, CCN2, GUCY2C, TXNL1,
FZD6, GRAMD1C, FABP5, NUDT4, GLUL, PLIN1, NDUFV2, EFNB3, FKBP5, FCGR2B, FAM171A1, CCK, ALB, NQO1, DHRS3, CXADR, DNTT, LY75, FCGBP, CANX, NEK2, IKBKE, IFRD2, YWHAZ, LMAN1,
EGR3, LOX, PTPRZ1, ABAT, FHIT, DCXR, EXOC5, TMEM100, KLK8, ADIPOQ, RNF138, PDP1, KRCC1, TAGLN3, CTSS, NFATC3, ARMCX1, NUDT9, MMD, CDO1, TACSTD2, SPTSSA, KRT19, NAP1L3, IER3IP1,
CSRP3, CHEK1, AK5, PID1, CD36, PTBP3, BEX4, DAZAP2, UMOD, BTG3, SLC6A14, ABLIM1, GFPT2, CD59, NCK1, NRGN, CNOT8, ELK3, VCAN, PDE8B, FABP4, ABCA8, ATP6V1A, TRPS1, PLA2G2A,
LRRN3, BAMBI, CHI3L1, NME5, SCAMP1, PLAAT4, SRPX2, TFCP2L1, ICAM2, DCN, SLC2A10, TFDP1, FABP1, SERP1, MUC16, PHLDA1, TMBIM1, MBD2, MAN1A1, HBB, CXCL12, SDHD, CAB39, VSNL1, TMEM38B,
GLDC, LEPR, ROBO1, GPM6B, SRPX, GOLGA7, PNMA2, PBK, HCRTR1, LTB, CLINT1, ERLIN2, NRN1, SDC2, IQGAP2, DYRK4, SLC4A4, DMD, ME2, SEH1L, KLHDC8A, LEFTY1, HYAL1, TMED9, SORL1
